CPC014 SKB 24H-BRD-U31801276-10.0
Homo sapiens, Enrichr library LINCS L1000 Chem Pert

Set type: genes differentially expressed after treatment with a drug or compound
Resource: https://clue.io/

Up-regulated or higher (26):
- GAR1 (GAR1 ribonucleoprotein)
- ZSWIM1 (zinc finger SWIM-type containing 1)
- PRDX6 (peroxiredoxin 6)
- ZNF83 (zinc finger protein 83)
- ZSCAN5A (zinc finger and SCAN domain containing 5A)
- MELK (maternal embryonic leucine zipper kinase)
- KIAA0753 (KIAA0753)
- RFX1 (regulatory factor X1)
- RRP8 (ribosomal RNA processing 8)
- HSPH1 (heat shock protein family H (Hsp110) member 1)
- XK (X-linked Kx blood group antigen, Kell and VPS13A binding protein)
- PGAM1 (phosphoglycerate mutase 1)
- TALDO1 (transaldolase 1)
- PRR5 (proline rich 5)
- APOOL (apolipoprotein O like)
- DNAH9 (dynein axonemal heavy chain 9)
- APAF1 (apoptotic peptidase activating factor 1)
- PRKAG2 (protein kinase AMP-activated non-catalytic subunit gamma 2)
- NQO2 (N-ribosyldihydronicotinamide:quinone dehydrogenase 2)
- PCLAF (PCNA clamp associated factor)
- TANC2 (tetratricopeptide repeat, ankyrin repeat and coiled-coil containing 2)
- BAX (BCL2 associated X, apoptosis regulator)
- GGT1 (gamma-glutamyltransferase 1)
- GOLGA1 (golgin A1)
- CMAS (cytidine monophosphate N-acetylneuraminic acid synthetase)
- SNCA (synuclein alpha)

Down-regulated or lower (24):
PLEKHH3, ISG20, CYP51A1, COPZ2, CDC45, NPHS2, GP5, NEU2, ARHGAP28, CCDC25, GSTM1, NR3C1, HTR3A, ARHGAP33, NPHS1, HADH, CCHCR1, FKBP4, AGRN, TESK1, AURKA, LARP4, ATXN10, CD4
